Organism: Rattus norvegicus
Source: Enrichr library DrugMatrix
Set type: genes differentially expressed in rat or human cells and tissues after a compound
Resource: https://ntp.niehs.nih.gov/drugmatrix/

Up-regulated or higher (314):
Ndufs7, Anxa5, Mtarc2, Gpc1, Sparc, Tmem50b, Ucp1, Nnt, RGD1561181, Actn2, Ppp1r3c, Rexo2, Ctnnal1, Stmp1, Wbp2, Coa5, Sf3b2, Serp1, Mdh2, Phospho1, Fcgrt, Acadm, Uqcrc2, Tob2, Atp5mc3,
Acsl1, Klf6, Cyp2e1, Slc38a2, Rnpep, Kansl2, Mrfap1, Ier2, Vps29, Acaa2, Ciapin1, Bsg, Cnot10, HIAT1, Khdc4, Sirt5, Tmem50a, Ackr3, Bzw1, C18h18orf32, Sar1b, Coq7, Prps1, Pyroxd2, Itm2c,
Usp2, Bckdhb, Mgp, Tle5, Akap1, Ccng1, Naxe, Slc2a4, Cox10, Ppargc1a, Tmem82, Numa1, Dst, Hprt1, Txn1, Clpp, Rmnd5a, Psmd2, Lamtor1, Fam111a, Apoe, Nol3, Ttyh3, Icam1, Pkig,
Smpd1, Use1, Tmem256, Rrad, Copz2, Nedd4, Atp1b1, Aoc3, Ppp3ca, Bri3, Mrpl28, Nlgn2, Jun, Cd63, Retsat, Ywhah, Rock2, Phldb1, Psma1, Irx4, Timm23, Mtus1, Kcnk3, Itga7, Pmpca,
Plk2, Ube2j2, Tmed9, Hipk1, Slc25a4, Cox5a, Pmvk, Ramp2, Atp5pb, Bzw2, Gstp1, Polr2g, Idh3g, Dcn, Nedd8, Ppp1ca, Pgap6, Ndufb11, Ddc, Ccdc47, Prdx2, Cdc42, Tmem65, Btg2, Ppp2r1b,
Msl3, Zfp330, Timp4, Kgd4, Fam98a, Ctsf, Depp1, Pdk2, Tmem14c, Ing4, Serpini2, Aldh6a1, Pnpla2, Ppa1, Immt, Cisd1, Selenop, Ivd, Mylk3, Tsen34, Jam2, Dkk3, Atp5mc2, Dgat2, Isyna1,
Usp5, Nap1l4, Klf9, Junb, Atg101, Cxxc5, Dpp7, Gpx3, Ppp1cb, Npm1, Agpat1, Ucp2, Rtl8a, Zfp36, Id3, Sesn1, Echs1, C1h19orf12, Emc10, Osgin1, Pfdn2, Klf4, Cbx6, Ube2z, Cpt1a,
Atp6v1c1, Penk, Agrn, Ak3, Btbd10, Dsp, Rps19, Klc1, Efr3a, Fitm1, Tbpl1, Ppm1b, Rab11fip5, Trim63, Anp32e, Vamp5, Hspa8, Herpud1, Fth1, Urod, Pttg1ip, Hadhb, RT1-Da, Pgam1, Tmt1a,
Ppp1r9b, Thada, Cops9, Atf3, Cuta, Vdac2, Rack1, Sctr, Id1, Tmem38a, Tspan3, Man1c1, Txnip, Slc25a3, Lypla2, Plin3, Btbd1, Igfbp3, Rraga, Mavs, Hbs1l, Tcp1, Kat2b, Ppp1cc, Fos,
Plekhf1, Psmd4, RGD1564906, Rhoa, Maf1, Snw1, S100a1, Ndufaf8, Adamts1, Akt1, Serf2, Selenow, Ap2m1, Acadl, G0s2, Acadvl, Zfp36l1, Lamp1, Tmem134, Csde1, Rtn1, Coq10a, Rps10, Mllt6, Psmc5,
Tp53i13, Eif4g2, Ctsd, Napa, Rxrg, Tceal9, Creg1, Pnp, Ndufa5, Sptbn1, Atp1b3, Clu, Ca3, Snx3, Ube2b, Rhot1, Ldhb, Psma6, Ankmy2, Dram2, Cd36, Lix1l, Tfam, Cebpd, Ypel3,
Acox1, C1qbp, Akr1b1, Exosc4, Ppp2ca, Marchf6, Tmem126a, Pdk4, Plcg1, Hadh, Mat2b, Ptgr1, Pacsin2, Ptp4a3, Zeb1, Kcnt1, Sdhb, Dusp7, Slpi, Snx33, Hspb8, Agl, Kmt5c, Psmb7, Lias,
Tns1, Armc10, Ndrg4, Ddi2, Ivns1abp, Plxnb1, Pccb, Ddx6, Egr1, Pxmp4, Adprhl1, Per1, Hfe, Gamt

Down-regulated or lower (286):
Myh9, Atp5f1a, Atp5f1d, Inpp5a, Selenof, Psma4, Ndufv2, Pxdn, Ywhae, Rab5if, Perp, Vdac3, Chmp5, Ndufs6, Ugp2, Prkar1a, Nrep, Nexn, Ldaf1, Psma5, St3gal5, Rpl32, Ube2g2, Fabp4, Itgb1,
Zc3h15-ps3, Psmd6, Tmod3, Akap17a, Arl1, Pdpk1, Atp6v1f, Idh3a, Nop10, Rps6, Hspe1, Kdelr2, Uba3, Mrpl17, Mrps28, Eef1b2, Ckm, Pde4dip, Sdhd, Timm10, Ybx3, Slc4a1ap, Ltap1, Vim, Wbp1l,
Tardbp, Hdip1, Iqsec2, Ldb3, Nme2, Dyrk2, Ccn2, Wsb2, Mrpl42, Tmem11, Tagln2, Tceal8, Eln, Churc1, Selenoh, Mxd4, Nfkb1, Ndfip1, Mrps30, Ppfibp1, Tacr1, Alas1, Plec, Csrp3, Col6a1,
Macrod1, Tgoln2, Calm2, Psmb4, Tnfrsf12a, Ece1, Hhatl, Acot13, Ptcd3, Acss2, Rpl39, Rpl29, Fyttd1, Lyz2, Chchd3, Apoo, Pitrm1, Pitpnb, Adsl, Gspt1, Ndufb7, Rnaset2, Ppp2cb, Ehd4, Memo1,
Trak2, Tbca, Etfb, Myl3, Uqcrh, Atp5po, Cox8b, Sulf2, Alkbh3, Faap24, Alas2, Sert1, Arf4, Vps51, Ibsp, Ybx1, Pts, Zfx, Pabir1, Rbm18, Rangrf, Bmal1, Sorbs1, Rps17, Prpf6,
Hspb7, Acat1, Pacc1, Prph, Isg20l1, Hmga2, Tsc22d1, Kars1, Tcf4, Kank1, Col5a3, Acads, Hspa5, Ewsr1, Fmc1, Sdcbp, Ctla2a, Cryab, Chpt1, Tfrc, Vegfa, Khk, Stmn1, Klhl41, Eif3h,
Cycs, Lmod2, Sorbs2, Coq3, Mpc1, Pklr, Nfib, Btf3, Cs, Arl8b, Nptn, Rpl10, Dlc1, Cox18, Lhfpl6, Col4a5, Mrps35, Atp5mc1, Pln, LOC690109, Mtx2, Snrpb, Clta, Bag1, Tpm1,
Tpt1, Ndufb10, Rbis, Atp5f1c, Zfp638, Lamb1, Ndufb5, Luc7l2, Tmem150a, Cox7b, Bag3, Nudt3, Fhl1, Obscn, Hrc, Araf, Mrpl41, Cavin3, Hmgb1, Loxl1, Ankrd13c, Mlip, Eif5b-ps1, Rpl35a, Sts,
Tmcc2, Dhrs11, Rps20, Pxmp2, Ptpn11, Cfl1, Pgk1, Bpgm, Ndufb8, Stau2, Bola3, Hypk, Fbxw5, Tomm20, Tubb4b, Son, Pkp2, Casq1, Fam120a, Acta1, Kmt2b, Hacd1, C7h8orf82, Rps11, Ehd2,
Pecr, Cidea, Cavin1, Eif4a1, Ldhal1, Psmc4, Casq2, Hsd17b10, Ran, Smad5, Rab6a, Nudt4, Chchd4, Sod2, Nptxr, Tcp11l2, Pdlim3, Ola1, Rpsa, Chst10, Ldha, Rnase4, Mrps15, Cops2, Fam162a,
Mrpl30, Dusp3, Lgals1, Rbbp7, Cd74, Mrpl3, Tgm2, Chordc1, Smap2, Popdc2, Cic, Atp5mf, Amfr, Ube2g1, Tnni3, Lamtor2, Fhl2, Clns1a, Krcc1, Spop, Ndufs2, Col6a3, Mybpc3, Dstn, Itgb1bp2,
Msrb1, Mrpl4, Rps8, Park7, Glod5, Retreg1, Cox6a2, Wdr1, Cltc, Sh3bgr, Rpl6

Gene list: Valproic Acid-1500 mg/kg in Water-Rat-Heart-3d
